RCN2
Homo sapiens, CM4AI KOLF21J CRISPRi Gene Perturbation Atlas, Harmonizome

Up-regulated genes (313):
FSHR, SPACDR, ANKRD34A, COMMD3, PTDSS1, ZNF791, QRFP, SLC2A7, FOXP3, C8orf48, HMGB1, CAPN14, MTMR10, CCDC167, PPP2R2B, ITIH6, DUSP15, SPOCD1, NCMAP, CEP135, BCORL1, NT5DC4, GSTM2, OTOA, JCHAIN,
AQP4, NPSR1, TOMM70, WFS1, BRDT, EMP1, SLC36A3, HCRT, SPATS2, TREX2, ENTHD1, NUTF2, SCRT2, RNF39, GPR61, PPHLN1, ARL1, LY6G6D, GSKIP, OR2A25, PARP3, RGL4, SFN, ZIC4, TMEM217,
OR10A2, NALF2, SLC9A2, GLRA3, BAAT, FAM186A, TMPPE, TBX5, BNIP3, EVI2A, ZNF503, CORO7, SYNE2, U2AF2, GLIPR1L2, LRRC46, PLAAT2, FAM156A, LOC112694756, ZNF205, ADGRE2, RAB1B, TIMD4, EDN2, ABCF3,
MUC1, TGM4, DAG1, HES4, GFI1B, SNX31, PLCZ1, BRINP2, LRMDA, EVPL, PLXND1, SERPINA5, ARPC4, AKAP5, ABHD15, SCGB1A1, HPGDS, QPCTL, COQ3, EMX2, CEACAM19, HTR3B, LINC02798, SERPINB10, ISM2,
POU4F1, MYO16, STMN1, OTOP2, GNRHR, MT1X, GYS2, AGBL4, SH2D6, PDE7B, EIF2D, ARX, PRAP1, SLC10A6, BFSP2, LRG1, CST1, GPR26, GDAP1L1, KIF23, ZER1, NEIL1, NCF1, DNAL4, TST,
ZNF222, EXOSC7, SLC26A7, PLGLB1, TCN1, IDI2, ACOT1, KMT2C, CHRDL2, GABRD, ARL14EPL, VPREB3, SLC24A5, DPPA3, FOSB, GFAP, GATA3, C11orf52, CLIC5, CERS4, ELOVL2, MARCKS, ERFL, PIK3C2G, H4C3,
AOC2, AOAH, CD27, RBM24, DLL4, MORC1, ITGB2, DEFB109B, SCN2B, BHLHA9, ANGPTL6, CYB561, KLRF1, KY, UPK3A, DGLUCY, OTUD6A, DYDC2, OR1C1, NMT2, HTR3C, BNC1, GHRH, LKAAEAR1, AKR7L,
NHLRC4, MACROH2A2, KRTAP10-9, VTN, LRRC66, ARL14EP, TMEM225B, SEC14L3, TMPRSS7, ANKRD37, CPB1, PLEKHG5, SPDEF, TIMM50, GAPVD1, DEFB108B, KBTBD8, CERK, ALOX15B, CCDC152, CIROZ, DDX43, GDPD3, PABPC1L2B, NPB,
B4GALT2, CCR4, XKRX, MYOC, WLS, GLE1, GLYCTK, CMKLR1, TCEAL8, NOP58, FGR, H4C1, NRIP3, SIX1, TSGA10IP, SP6, ODAPH, EXOSC2, KCNS1, TMEM86B, SNAP91, RUNX3, GTF2A1L, UNC93A, SHE,
FBLN7, EPGN, ERVW-1, CTAGE9, SLC26A4, TNFSF4, PARP15, PSG3, ZCCHC18, GOLT1A, H3C14, PABPC1L2A, S100A2, TNFSF13B, SPACA9, LGR6, RNF31, TACSTD2, STRC, ITGB7, TAS2R10, NXPH3, TSSK6, RFX6, TARBP1,
PRB2, OR2AG1, UGT1A8, MOB3C, VHL, SMAD6, CHRM1, ANKRD26, SPAAR, GJA1, MICALL2, BRD1, CEBPA, RGPD6, NTNG2, SLC22A31, HNF1B, CYP2A13, TTC1, ZC3HAV1, LPAR5, LINGO3, SPINK5, TRAPPC11, PHAF1,
C1orf146, KCNV1, C2CD4D, CD96, FMO3, ARMH2, UGT2B7, CD52, SUSD2, SOST, NELL2, NTN5, PNMA6F, DPM3, F2RL3, GPR22, AMBP, LRTM3, CPO, GPR150, CYP2F1, DSPP, RGS9BP, SNX22, PDF,
OTOP3, OTC, TRIM77, ALDH1A2, FXYD2, OVOL3, BTG4, RGS8, HSD3B7, CCDC184, MOS, PCDHB10, PALMD
